Organism: Homo sapiens
Source: Harmonizome dataset CMAP Signatures of Differentially Expressed Genes for Small Molecules
Set type: small molecule perturbation
Association: gene-small molecule associations by differential expression of gene following small molecule perturbation
Measurement: gene expression by microarray

Increased expression (99):
- NTF3 (neurotrophin 3)
- ATP1A3 (ATPase Na+/K+ transporting subunit alpha 3)
- PNLIPRP2 (pancreatic lipase related protein 2 (gene/pseudogene))
- XAB2 (XPA binding protein 2)
- COL1A1 (collagen type I alpha 1 chain)
- RDH5 (retinol dehydrogenase 5)
- HAMP (hepcidin antimicrobial peptide)
- AMH (anti-Mullerian hormone)
- SP110 (SP110 nuclear body protein)
- NOP16 (NOP16 nucleolar protein)
- FBXW7 (F-box and WD repeat domain containing 7)
- SMO (smoothened, frizzled class receptor)
- IL1R1 (interleukin 1 receptor type 1)
- TMT1A (thiol methyltransferase 1A)
- LOC399491
- JAG1 (jagged canonical Notch ligand 1)
- GAB1 (GRB2 associated binding protein 1)
- HIVEP3 (HIVEP zinc finger 3)
- TRIL (TLR4 interactor with leucine rich repeats)
- RAD51B (RAD51 paralog B)
- PI4K2A (phosphatidylinositol 4-kinase type 2 alpha)
- ABCD4 (ATP binding cassette subfamily D member 4)
- PTPRB (protein tyrosine phosphatase receptor type B)
- GABRB2 (gamma-aminobutyric acid type A receptor subunit beta2)
- PDE4DIP (phosphodiesterase 4D interacting protein)
- PIK3IP1 (phosphoinositide-3-kinase interacting protein 1)
- PML (PML nuclear body scaffold)
- LRRN3 (leucine rich repeat neuronal 3)
- ZC3H13 (zinc finger CCCH-type containing 13)
- RPRM (reprimo, TP53 dependent G2 arrest mediator homolog)
- DAPK2 (death associated protein kinase 2)
- RXRB (retinoid X receptor beta)
- CD28 (CD28 molecule)
- OMD (osteomodulin)
- SLC44A1 (solute carrier family 44 member 1)
- LLPH (LLP homolog, long-term synaptic facilitation factor)
- POFUT1 (protein O-fucosyltransferase 1)
- ZXDB (zinc finger X-linked duplicated B)
- MTCL2 (microtubule crosslinking factor 2)
- AGO4 (argonaute RISC component 4)
- TBX2 (T-box transcription factor 2)
- TBXA2R (thromboxane A2 receptor)
- FAM162A (family with sequence similarity 162 member A)
- CASP5 (caspase 5)
- ASTN1 (astrotactin 1)
- CCNO (cyclin O)
- RGS10 (regulator of G protein signaling 10)
- ITGB4 (integrin subunit beta 4)
- STS (steroid sulfatase)
- ADARB1 (adenosine deaminase RNA specific B1)
- SEMA4F (ssemaphorin 4F)
- FBXL15 (F-box and leucine rich repeat protein 15)
- CLCN7 (Cl-/H+ antiporter 7)
- RAG2 (recombination activating 2)
- NDUFB7 (NADH:ubiquinone oxidoreductase subunit B7)
- DIO2 (iodothyronine deiodinase 2)
- ATAT1 (alpha tubulin acetyltransferase 1)
- CAPN10 (calpain 10)
- TRAPPC9 (trafficking protein particle complex subunit 9)
- MMP25 (matrix metallopeptidase 25)
- WHRN (whirlin)
- COBL (cordon-bleu WH2 repeat protein)
- RASGRF1 (Ras protein specific guanine nucleotide releasing factor 1)
- SULF1 (sulfatase 1)
- CA9 (carbonic anhydrase 9)
- GRIK5 (glutamate ionotropic receptor kainate type subunit 5)
- TBC1D22A (TBC1 domain family member 22A)
- GNG4 (G protein subunit gamma 4)
- FN1 (fibronectin 1)
- CEACAM1 (CEA cell adhesion molecule 1)
- SLA (Src like adaptor)
- ARHGAP35 (Rho GTPase activating protein 35)
- ALK (ALK receptor tyrosine kinase)
- APOC1 (apolipoprotein C1)
- SPATA1 (spermatogenesis associated 1)
- CD58 (CD58 molecule)
- HTR1D (5-hydroxytryptamine receptor 1D)
- AQP1 (aquaporin 1 (Colton blood group))
- MMP14 (matrix metallopeptidase 14)
- KRT24 (keratin 24)
- AGFG2 (ArfGAP with FG repeats 2)
- TNFSF4 (TNF superfamily member 4)
- ZNF222 (zinc finger protein 222)
- TRIM2 (tripartite motif containing 2)
- PHF7 (PHD finger protein 7)
- SPON1 (spondin 1)
- LY6G6C (lymphocyte antigen 6 family member G6C)
- KCNIP2 (potassium voltage-gated channel interacting protein 2)
- GAL (galanin and GMAP prepropeptide)
- SIDT2 (SID1 transmembrane family member 2)
- SLC66A1 (solute carrier family 66 member 1)
- TPM1 (tropomyosin 1)
- DCTN1 (dynactin subunit 1)
- BBC3 (BCL2 binding component 3)
- IL17RB (interleukin 17 receptor B)
- GLB1L (galactosidase beta 1 like)
- CDX1 (caudal type homeobox 1)
- GATA3 (GATA binding protein 3)
- TIAM2 (TIAM Rac1 associated GEF 2)

Decreased expression (99):
ABHD17B, AK5, AKTIP, ARHGAP45, ATP13A2, BCL9, BEND5, C14orf93, C1orf159, CCP110, CCT6B, CD82, CDKL3, CHRNB1, CLIC3, CNN1, CSF1R, CSRNP3, DEAF1, DNMBP, DTWD1, EAF2, EPB41L5, ETAA1, F3,
FA2H, FANCE, FBXL7, FRS3, GAL3ST4, GARRE1, GNA14, GNB1L, GPX2, GTF2I, GTF3C5, H2AJ, H2BC17, HOXB9, HOXC13, IFT54, IKZF5, IL15RA, IL4R, ISYNA1, KLHL26, KMT5A, KRT34, LOC100287590, MAP3K6,
MAPK12, MAST3, ME3, MUC2, NAALAD2, NFKBIL1, NKX3-2, NXPH4, OSMR, PARM1, PCDHGB5, PER3, PEX26, PIM2, PLCD1, PLEKHB1, POLH, PRSS53, PUS1, RAB3IL1, RASA2, RELB, RGCC, SCAI, SCN8A,
SERGEF, SLC14A1, SLC3A1, SMPD2, SPIDR, SSBP3, STAG3L4, STEAP4, SUV39H2, SYNE3, TAGLN, TIMM50, TMEM242, TRAF2, TRMT2A, TUBA3C, USP27X, YY2, ZNF254, ZNF358, ZNF41, ZNF76, ZNF93, ZSCAN2

Set: trimetazidine-5060
